Organism: Homo sapiens
Source: Enrichr library LINCS L1000 Chem Pert Consensus Sigs
Set type: genes differentially expressed after treatment with a drug or compound
Resource: https://maayanlab.cloud/sigcom-lincs/#/Download

Up-regulated or higher (243):
PHGDH, TIAM1, SLC38A2, MCTS1, RNASEH2A, PRDX4, AIMP2, ITPRID2, SERPINA1, HILPDA, FA2H, LPAR1, CDH1, ACD, PDGFRL, PAK1, SATB2, HTRA1, MELK, TPBG, DDIT4, NPRL2, PAEP, GNA15, TIMP4,
SLC2A10, SNAI2, PCCB, PRKACB, LY96, UPP1, EVI2A, PPP3CA, ODC1, HOXC10, INHBA, NAT1, PDZK1, MMP1, KRT20, EIF4EBP1, OXA1L, GPER1, DDX21, GNG4, TIPIN, RPA2, CXCL12, CREB3, CHMP6,
FAH, DHRS2, ZG16, DOK5, POU4F1, ARG1, PLK1, MRPL15, SLC26A3, PEA15, PTX3, CYB5R1, CRIP1, HOXD1, LRP2, ZNF395, TRIB3, SEC11A, NRIP1, BTG3, CA2, SLC30A1, CCNB2, CNIH4, PDGFRA,
CHEK2, THBS2, CA4, CDO1, CD9, SERPINI1, GNG11, SCGB2A1, SLC27A2, FBP1, CD69, THY1, GINS2, PSAT1, SCD, RXYLT1, TOX3, PSMG1, THAP11, COL1A2, ABCG2, PCNA, LAPTM4B, ACAT2, MRPS16,
ALG8, ALOX5AP, FADS2, ABCC4, ADD3, AK4, TIPARP, NARS2, LXN, LRRC17, DNAJC12, DNTT, CLEC2B, SNRPD3, CA12, UGDH, CHAC1, AEBP1, FMO5, SAMSN1, MID1IP1, NME1, PKM, FST, PLIN2,
EPB41L4B, PCOLCE, LAGE3, MRPS30, LEFTY1, GSTM3, REEP5, TST, FASN, PCLAF, C1QBP, SNRPB, PIP, SOX9, ARNT2, MAP7, NVL, TMEM38B, HAT1, MAP2K6, S100A10, MYH10, MMP11, HGD, MCM5,
ADSL, BEX1, TMEM126B, UBE2E3, PNO1, CLCA1, HPRT1, STEAP1, PSPH, SLC39A8, GGCT, SARAF, CTSK, FKBP4, ADIRF, PHLDA2, CXADR, NTRK2, FABP1, GNAI1, TOB1, DAD1, MT1X, CLC, MFHAS1,
IGF2BP3, IMPDH2, CTSS, DUSP6, SLC3A2, RNASE6, TMEM50B, ENPP1, STC2, TP53I3, DACT1, NUP37, DCXR, TCEA1, GART, MS4A12, FBXL12, PHLDA1, RPA3, DRG1, PLAT, PCBP1, FOSL1, FZD10, PRIM1,
RPS4Y1, RCN2, MAST4, PTPRZ1, SLC4A4, NR4A2, SCGB2A2, GPX7, CRABP1, PCK2, PID1, CDKN1B, CHEK1, GJA1, NXT1, RBM34, TM4SF1, EEF1D, GPX2, L1TD1, PON3, STC1, AGTR1, SCGB1D2, GREM1,
SERPINA6, AGR2, BGN, ADH5, ECI2, MICAL2, CCNF, NREP, RFC5, UGT2B17, ABCB6, MRPL18, FERMT1, SPC25, IKZF1, P2RX5, PDGFD, IL20RA

Down-regulated or lower (243):
ABCC5 ACKR1 ACTC1 ACTN4 ADAM9 ADAMTS1 ADGRG1 ADGRG6 AKAP8L ALDH1A1 ALDH1A2 ALDH1A3 ALDH2 AMOTL2 ANKS1A ANXA3 APLP2 ARGLU1 ARID1A ARMCX1 ATP11B ATP2B4 B4GALT5 BAZ2B BCHE
BRD8 BTBD3 C2CD2 CAP2 CAPG CAPNS1 CARMIL1 CASP2 CCL5 CCN1 CD3D CD8A CDC34 CDKN2C CHERP CHI3L1 CHRDL1 CKM CLEC16A CLINT1 CMTR1 COG7 COL15A1 CREB3L2 CRNN
CRYAB CSF3R CSTA CTSH CTSW CXCL1 CXCL2 CYP27A1 DAAM1 DCHS1 DES DGKZ DIO2 DLK1 DMXL2 DNAJC2 DPT DST EFEMP1 EFHC1 EFNB2 EML3 ENPEP EPHA3 F3
FABP4 FABP6 FAXDC2 FGF9 FHL1 FLNA FSTL1 GABRP GATA2 GLS GNA11 GNAS GOLGA8A GOLGA8H GPNMB GPRC5B GTF3C1 GUCY1A1 GYPC HMG20B HMGN3 HSP90B1 HSPB1 ID1 IFI27
IFI44 IFI6 IFITM1 IFITM3 IGFBP2 IGFBP5 IL1RN ISL1 ITIH5 ITPR3 KANK1 KIF20A KLHDC10 KLK11 KPNB1 KRT13 LAMA4 LAMB1 LCN2 LIMA1 LTBP4 LUC7L3 LYZ MAGEA12 MAGEA3
MAGEA6 MAGEB2 MAOA MAP2K2 MATN2 MBOAT7 MEIS1 MEIS2 MGLL MGP MICAL1 MITF MMP9 MOXD1 MSMB MX1 NAPA NBEA NBEAL2 NCAM1 NDRG4 NELL2 NFIB NIPBL NKG7
NMU NPIPB3 NUAK1 NYNRIN ODAM OSBPL10 P3H2 PCNX4 PCP4 PDZD2 PEG10 PENK PFKM PGGHG PILRB PINK1 PITX1 PLA2G2A PLAC8 PLBD1 PLCB1 PLCB4 PLEK PLEKHA5 PNISR
POLR2I PPL PPP2R5E PRAME PRKAR2B PRKCB PRKRIP1 PROM1 PRSS8 PRUNE2 PSME4 PTCH1 PTP4A3 PYROXD1 RBM6 RBP1 RCAN2 REEP1 REG1A RRBP1 RTN1 RUBCNL S100A8 S100A9 SASH1
SAXO6 SELENOP SETBP1 SFRP1 SIN3B SLC12A2 SLPI SNCA SOBP SORBS1 SORBS2 SOX11 SPOCK1 SPON2 SPRY1 SPTBN1 SRSF11 SSX1 ST3GAL5 STAB1 STK38 STK39 SYNM TARBP1 TARP
TBC1D31 TCAF1 TGFA TGM2 TIMP3 TMX4 TNFAIP8 TNFSF10 TRRAP TSPAN13 UBE2M UBXN6 UQCR11 XCL1 ZNF106 ZNF432 ZNF83 ZNF91

Set: AGI-6780
